Organism: Homo sapiens
Source: Harmonizome dataset Carcinogenome Chemical Perturbation Carcinogenicity Signatures
Set type: small molecule perturbation
Association: gene-small molecule perturbation associations by differential expression of gene following small molecule perturbation
Measurement: gene expression by L1000 assay

Increased expression (55):
GPER1, CHMP6, GFOD1, NGRN, ABCC5, NOTCH1, RPP38, HERC6, CYCS, MAP7, PPP1R13B, HMOX1, PRKCH, CHEK2, GPATCH8, IKBKE, CRKL, ALAS1, CHN1, AKT1, SNRPD3, PLSCR3, MFHAS1, UFD1, UBE2L3,
ADH5, TBXA2R, IGFBP2, NFATC4, COX10, NUAK2, ECHS1, P2RX5, TRIM37, DCXR, TTC38, ADAT1, GDPD5, FSCN1, TET3, SULT1B1, GGCT, IL1R2, ACO2, NOSIP, CEBPZ, LRRC59, GEMIN6, TUBGCP4, LCN2,
NSMF, KLK12, NSDHL, KHDC4, NPLOC4

Decreased expression (79):
LDHD GNAS TLCD3A COG7 PPP2R5E CNDP2 CDC20 VAT1 EIF5 CDC25B PTPRK LPAR4 DNTTIP2 MAPK13 SLITRK3 PCNA LYPLA1 STON1 DPT SNCA TRIM23 KRT7 DDX25 NLGN1 NAP1L2
DOCK3 ZNF334 SNTG1 FOCAD CNMD VDAC1 RB1CC1 BTBD8 ASTN1 FGF14 PDPN KCND2 PCDH8 HIVEP1 KCNIP1 ADAMTSL3 CCDC181 FAM110B CMA1 LYPLA1-TCEA1 ARHGEF26 ZNF136 SCG3 FOS IFT70A
XPC ZNF571 LRRC40 PPP1R1A SREK1 HMGN1 JAKMIP2 SORCS3 WDR19 SIX6 DNAJC2 ZNF415 RAB28 RINT1 POLR3E TSPAN2 SMYD5 RIT2 KERA ZNF706 DDX42 YBX1 CPVL TCEAL2 CDKN2C
MTMR6 TRAM1 ZNF302 ORAI2

Gene set: CRCGN011_HEPG2_24H:D19
trans-cinnamaldehyde 40.4 um perturbation at 24 h in HEPG2 (Carcinogenome)
